Gene set: Acyclovir-980 mg/kg in Saline-Rat-Liver-5d
Species: Rattus norvegicus
Database: Enrichr library DrugMatrix
Set type: genes differentially expressed in rat or human cells and tissues after a compound
Resource: https://ntp.niehs.nih.gov/drugmatrix/

Up-regulated or higher (290):
Btg2, Stmp1, Ube2v2, Cisd1, Vegfa, Ccl22, Tacr1, C1qbp, Mat2b, Nr3c1, Rnls, Ube2b, Gk, Hibadh, Rps20, Vdac3, Ddc, Apoc1, Xylb, Rheb, Ndufb11, Tsc22d1, Hao2, Pnrc2, Adamts1,
Lrp11, LOC685548, Clpx, Timm8a1, Pon2, Serpina10, Cdc42, Cept1, Cp, Dlc1, Atp6v1f, G0s2, Rfc1, Carhsp1, Oaf, Cib1, Pdcd6ip, Atf3, Rab11a, Serpind1, RGD1565889, Chmp5, Nqo1, Acyp1, Btf3,
Smpd1, Hadh, Cyb5a, Tmed2, Marchf6, Apoa2, Lrpprc, Mrfap1, Upb1, Sod1, Txnip, Tat, C5l1, Cyp2c22, Gchfr, Ppp1cb, Sult1e1, Gclm, Gnpnat1, Fabp7, Nr0b2, Snw1, Sdf4, Ttc13, Calm2,
Trappc13, Stt3b, Scp2, Slc10a1, Cdo1, Dhtkd1, Adi1, Sc5d, Polr1h, Tgoln2, Dync1i2, Mrps7, Pfdn5, LOC120101643, Ldha, Suclg1, Tubb4b, Nup35, Pgk1, Tsen34, RGD1564906, Psma1, Dpyd, Clp1, Atp5pb,
Gnmt, Decr1, LOC120102456, Kynu, Ccl6, Dstn, Fbxo9, Eif5, Uqcrc2, Psme1, Tarbp2, Amacr, Selenoi, Cpeb4, Nsdhl, Sec11a, Pbld1, Dnaja2, Slco1a1, Gfm1, Crb3, Gbe1, Hnrnpk, Ankrd13c, Insig2,
Map2k5, Slc40a1, Depp1, Ugdh, Lamtor2, Pabir1, Maob, Ssx2ip, Slc25a30, Sik1, Wfdc2, Fth1, Mgst1, Rnasek, Nedd4, Alb, Ephx1, Adh1c, Gadd45gip1, Auh, Baat, Tent2, Vps29, Mal2, Smim14,
Mdh2, Crem, Dcaf4, Nfe2l2, Klf6, Sub1, Cyp1a2, Akr1d1, Abcc2, Prdx4, Faap24, Pnrc1, G6pc1, Gsta2, Shfl, HSD3B, Churc1, Rmnd1, Cyp3a9, Stradb, C5h1orf210, Ei24, Snrpel1, Cxxc5, Nme2,
Ebpl, Acsl4, Timm23, Ubl3, Cyp3a23-3a1, Akap4, Asgr1, Lypla2, Ephx2, Apoe, Nr1h4, Srd5a2, Stac3, Ca5a, Psma6, Tmed10, Slc25a25, Spp2, Nrep, Mrps33, Zfp36, Dram2, Pck1, Txn1, Sar1b,
Zfand6, Shmt2, Mtch2, Uba2, Gjb1, Pole4, Inmt, Zfp36l1, Icam1, Ssr2, Isca2, Cdh1, Id2, Cyp2c6, Nit2, Dennd5a, Cycs, Sec11c, Ces1c, Slc38a2, Mpc1, Abcb11, Snrnp27, Ppp2r5e, Pdlim1,
Macroh2a1, Atp6ap2, Tspan12, Tmem50a, Ldhal1, Spcs3, Cdc50a, Cyb5b, Ghdc, Hnrnpm, Aldh3a2, Slc22a1, Nipsnap3a, Pianp, Mrps35, Ndel1, Rnf128, Crym, Mrpl15, Srsf11, Golga7, Cyp2a2, Bcas2, Aadac, Cyp2c11,
Chac1, Herpud1, Ivd, C1h19orf12, Use1, Pcbp1, Grpel1, Cyp3a18, LOC302085, Acaa2, Bri3, Cstb, Cul3, Mbl1, Farsb, Nipsnap1, Fmo5, Apcs, Jun, Slc19a2, Akr7a3, Otc, Lyplal1, Acadm, Rpl10,
Prdx1, Dcxr, SULT1C1, Selenof, Pnp, Itih3, Mrpl18, Pdia5, Ppp1r3c, Prps1, Cth, Nek7, Kank1, Gstm1, Snx3

Down-regulated or lower (310):
Abat Abcc6 Acaa1b Acadl Acads Acat1 Acsl1 Acy1 Adora3 Agpat2 Agt Ahcy Aif1 Aifm1 Ak2 Akr1a1 Akr1c14 Alpk3 Amfr Anapc2 Ang Anxa2 Apoa1 Araf Arap1
Arg1 Arl1 Asxl1 Atp5f1a Atp5f1c Atp5f1d Atp5mc3 Atp5mf Avpr1a Azgp1 Bach1 Banf1 Bmp1 C3 C4bpa C9 Ca3 Capn15 Cavin3 Cbs Cd302 Cd74 Cdh17 Ces1e Cfi
Chpt1 Chst10 Ciao2a Cib2 Cideb Cldn3 Cmbl Col18a1 Comt Cops4 Copz1 Cox7b Cpt1a Cpt2 Creg1 Csad Ctbp1 Ctdsp1 Ctsh Cuta Cyp2e1 Cyp2f4 Cyp4f6 Cyp7a1 Dapk1
Dgat2 Dhrs1 Dnase1l3 Uox Dnpep Dpys Dusp2 Echs1 Eci3 Eef1b2 Eef1g Eef2 Ehhadh Eif2s1 Eif3g Eif3h Eif4a1 Enpp3 Etfb F10 F5 Fads2 Fah Fam120a Fasn
Fbp1 Fbxw5 Fcna Fetub Fgb Fmo3 Ftcd Furin Gabarap Gadd45a Gamt Gc Gcgr Gdf15 Glod5 Gls2 Glul Gne Gsta3 Hacl1 Hal Hexa Hmga2 Hmgb1 Hp
Hpn Hrg Hsd17b10 Hsd17b2 Hsd3b7 Hspa8 Ibsp Il6r Inhbe Jkamp Katnbl1 Kcna2 Kdelr1 Khk Klf9 Klkb1 Lamp1 Lcat Lipc LOC690768 Lrp1 Manf Mat1a Mfsd2a Mgat3
Mgat4b Mif Mmp2 Mocs1 Mpp1 Mrpl28 Mrps14 Mrps5 Msrb1 Mtarc1 Myh9 Napa Ndufa3 Ndufb10 Ndufb5 Ndufb8 Ndufv2 Nit1 Nlgn2 Nop9 Nptxr Nr1h3 Nr1i2 Nrbp2 Nudt4
Orm1 Osgin1 Pah Papss1 Papss2 Pccb Pdia3 Pecr Pfkfb1 Pgap6 Pigr Pitpnb Pkdcc Pklr Pld2 Plec Plg Plpp3 Pmvk Polg2 Polr2i Pon1 Popdc2 Ppcs Ppp4r3a
Prelid1 Prodh2 Prph Prxl2b Psmb10 Psmb3 Psmb9 Psmc2 Psmc4 Psme4 Pts Pttg1ip Pxmp2 Pxmp4 Rab17 Rab5if Rai14 Ran Rarres2 Rbm8a Rcl1 Reep6 Retsat Rida Rnase4
Rnaset2 Rnf10 Rpl10a Rpl12 Rpl23 Rpl29 Rpl32 Rpl39 Rpl6 Rps11 Rps19 Rps3a Rps5 Rps6 Rpsa Rrp7a RT1-Da Samm50 Sars1 Scarb1 Scn4a Sdc2 Sdf2l1 Sdhb Sds
Selenbp1 Selenop Selenow Sephs2 Septin9 Serpina11 Serpina3c Serpina3m Serpina3n Serping1 Sert1 Sigmar1 Slc22a18 Slc22a7 Slc25a10 Slc26a8 Slc27a2 Slc37a4 Slc38a3 Slco2b1 Slpi Smad5 Sparc Srd5a1 Srsf5
Stap2 Stard10 Stat2 Stat3 Sult1a1 Sult2a1 Swi5 Tcp1 Tln1 Tm9sf2 Tmbim6 Tmem150a Tmem176a Tmem205 Tmem214 Tmpo Tollip Tpsb2 Tsku Tst Ttn Tyrobp Ube2l6 Uqcrh Urah
Uso1 Usp2 Vkorc1 Vps51 Vtn Wbp1l Wbp2 Ybx1 Yipf1 Zfp354a
